# D-4476

Organism: Homo sapiens
Source: Enrichr library LINCS L1000 Chem Pert Consensus Sigs
Set type: genes differentially expressed after treatment with a drug or compound
Resource: https://maayanlab.cloud/sigcom-lincs/#/Download

Up-regulated or higher (242):
ACAT2, ACKR4, ADAMTS1, ADCY1, ADGRE5, AGAP1, AKR1C1, AKR1C2, AKR1C3, AKR7A2, AKR7A3, ALOX5, AMDHD2, ANKRD28, ARG2, ARHGAP29, ARL4C, ARMCX1, ASAH1, ASNS, BEX4, BLVRB, BNIP3, CA12, CACNA1A,
CBS, CBX6, CCN3, CCNG2, CDC25B, CDK4, CEBPG, CFD, CHN1, CHST2, CLGN, COBLL1, COL1A2, CPVL, CRKL, CRYBG1, CSTA, CSTB, CTNS, CTSK, CYP4B1, DBI, DCLK1, DCT, DDIT3,
DDIT4, DHCR24, DHCR7, DHTKD1, DIP2C, DMXL2, DPM3, DPP4, DUSP5, DYRK3, EBP, ELOVL6, EMX2, ENO2, ENOPH1, ENPEP, EPS8, ESPL1, FABP6, FADS1, FAM110B, FAM13A, FASN, FDFT1, FGF13,
FST, FTH1, FUT9, G6PD, GALE, GALNT14, GDF15, GEM, GLDC, GNA11, GNG11, GNPDA1, GPNMB, GUCY1B1, HDAC9, HDDC2, HDHD5, HERC5, HEXB, HK2, HLA-DQA1, HMGA1, HMGCR, HMGCS1, HMOX1,
HOXC10, HPCAL1, HPGD, IARS2, IDH1, IDI1, IFI44, IFI44L, IFIT1, IGF2BP3, IL13RA2, IL1RN, IMP3, IMPA2, INPP5A, INSIG1, ITPR3, KAZN, KCNMA1, KCNS3, KRT19, L1CAM, LGALS2, LGALS3, LIPA,
LMO4, LPAR6, LPIN1, LRIG1, LSS, LTF, LYST, MAD1L1, MAGEA12, MAGEA3, MAGEA6, MAMLD1, MAPK1, MKKS, MME, MREG, MSMO1, MSRB1, MXI1, NAMPT, NEU1, NLGN1, NME4, NMU, NPC1,
NQO1, NRN1, NUP50, NUPR1, PANK3, PCGF2, PCLO, PCOLCE2, PCP4, PCYT2, PEG10, PEPD, PER3, PFKP, PGD, PHGDH, PI4KA, PIR, PISD, PLCB1, PMM1, PPFIA4, PPL, PPP1R3C, PRAME,
PRUNE2, PSCA, PSMB8, PSMB9, PTX3, QPRT, RAB13, RAB38, RAD51AP1, RBM47, RRAGD, SAP30, SCD, SCML1, SCN3A, SCO2, SH3BP5, SHMT2, SKP2, SLBP, SLC16A6, SLC25A1, SLC2A3, SLC38A6, SLC3A1,
SLC6A8, SLC7A8, SLCO4C1, SMAD1, SMAGP, SMPDL3A, SNAP25, SNAP29, SOD2, SQLE, SQSTM1, SREBF1, SRPX, SSBP2, STC1, STK26, SULT1A1, SULT1C2, SVIL, TBC1D9, TBL1X, TFPI, TGFBR3, THAP7, TIMM9,
TKT, TMEM135, TMEM158, TMEM38B, TMEM97, TNFRSF14, TPSAB1, TPSB2, TRIB3, TRIM2, TSPAN7, UAP1L1, UPP1, VCAM1, VEGFA, YME1L1, ZDHHC4

Down-regulated or lower (247):
ABCA8, CLTB, PDZD2, PTPRD, FGF1, STK17A, ITGB2, FHL2, FBLN5, TM6SF1, IP6K2, HSPA5, MT1F, PMEPA1, RAB11FIP1, ACTB, VOPP1, ASPN, DDHD2, DNAJB4, THBS1, LAMP5, NPR3, KRT81, LAPTM5,
MT1HL1, CEACAM5, HOPX, ANXA5, ACSL5, GLIPR1, SLC12A2, MSN, CRABP1, PODXL, LANCL2, TSC22D2, ACAA2, LOXL2, PALLD, PTGS2, ACTC1, THBS4, LAMC2, MICAL2, ZFHX4, PLOD2, GRAMD2B, TRIM22, TCIM,
ARID5B, CNN2, EGR2, RBM34, EDN1, CCN2, ACTA2, NOX1, FABP4, TLR4, SFRP4, DDX5, DPYSL3, TLE4, SERPING1, BTG2, MT1G, NNMT, CDH2, ITGAV, SLC30A1, TUBB6, GPR183, IER3, RGCC,
ALCAM, SULF1, CBFB, HBD, KLK6, BMP6, PLSCR4, EDN3, SLC31A2, LMCD1, ZW10, C1QTNF3, LSM1, SERPINE1, EPHB2, GPRC5A, RASSF2, PTGIS, MMD, FOSB, MAP7D1, F3, TEK, GALNT10, EIF5A,
PPP1R13L, ADAM12, LBH, MPO, MCL1, SERPINB5, CCN1, AMIGO2, ELL2, SRPX2, FOS, TACC1, STK38L, MFAP2, CYTH1, SERPINA3, DKK3, TCN1, TGFB2, IFI27, NUAK1, FGL1, RGS4, CAP1, SPOCK1,
LTBP2, ZFAND5, EGR3, EGR1, MBNL2, JMJD6, HCLS1, MT1X, CA2, OLR1, CSRP1, IGF1, FSTL1, CEMIP2, KRT23, KLF6, COL10A1, NAT1, PUF60, AXL, LIPG, AOPEP, GLT8D2, C3, HSPA1A,
COMP, ACTG2, JUNB, MFGE8, SPINK1, MEX3C, AKIRIN1, RHOB, COL4A2, MT2A, TPBG, MBD2, NCOR2, PLSCR3, RFTN1, NEDD9, ISLR, SSR3, IER2, GATA6, TAGLN, GADD45B, GABARAPL1, EREG, KLF10,
CYP1A1, CILP, ADAM28, LEFTY1, DACT1, NOX4, BGN, COX7A1, TP53I3, PLA2G2A, ID3, FILIP1L, MT1H, INHBA, COL11A1, DST, MT1E, CTSZ, ABLIM1, CDH11, DPY19L1, DSP, BAG3, TF, HBEGF,
LXN, AREG, FOXO1, MT1M, RBP1, SFPQ, PLEK2, AQP1, ALOX5AP, KLF7, SIK1, RARRES2, MRC2, LPL, DAAM1, TSPAN13, VCAN, TGFBI, TIPARP, FSTL3, PPP1R12A, TPM2, CEACAM6, ACOT9, IGF1R,
TFF1, PFKFB3, ARHGDIB, LCN2, KRT7, SAT1, PDGFD, COL5A1, SRGN, TMEM204, PAWR, GOLT1B, ALDH1A3, FLRT2, KLF9, FBN1, PDK4, ADAM19, COL5A2, WWC2, CYTIP, MARCKSL1
